CPC013 SKB 24H-s-8599-10.0
Homo sapiens, Enrichr library LINCS L1000 Chem Pert

Set type: genes differentially expressed after treatment with a drug or compound
Resource: https://clue.io/

Up-regulated or higher (42):
ABHD4, ADAM20, ADD3, AKAP1, ALG8, ANP32A, AURKA, BCKDK, BCR, BEX4, BIRC3, BMP3, CALM1, CASP1, CCL25, CCND1, CD74, CDHR1, CHMP4A, CPA4, CROCC, CYB5A, DAG1, DSE, EIF4EBP1,
FKBP1A, FSCN1, GAPDH, GDI2, GOSR2, GRTP1, GTSE1, GUCY1B1, GUCY1B2, KCNJ12, MCOLN1, MPC2, RPL31, SNCA, SYNGR3, UBQLN2, ZWILCH

Down-regulated or lower (72):
AKT1, ITIH3, POP4, NUP133, APLNR, TESK1, SEC63, PTMA, CR2, PECR, ADO, NAXD, CDKN2D, LILRA6, MYDGF, COPZ1, IL27RA, NPHS1, CHRNA4, BLCAP, SHC1, CCL8, CHIC2, IFNA14, GTF3C2,
AK2, CDC16, OR10J1, CDC45, PIGB, AMDHD2, ACSBG1, GNAI3, VPS26C, NUP62, ATXN2L, NCKAP1, PCCB, DRD1, RAD50, GALE, GAPDH, CLN5, ATP6V0A1, ADAM17, BCLAF1, CIZ1, ATP8B2, ITGBL1, IDH3G,
COPZ2, NOTCH1, CLTA, RAD51B, EBP, ACAA2, ABI2, CFLAR, KRT12, CIAPIN1, ERC2-IT1, ZNF821, NPHS2, ACSF2, FERMT2, ARHGAP19, WSB1, COPE, PUS7L, MAPKBP1, PATJ, KIFBP
